Organism: Homo sapiens
Source: Harmonizome dataset Sci-Plex Drug Perturbation Signatures
Set type: drug perturbation
Association: gene-drug perturbation associations by differential expression of gene following drug perturbation
Measurement: gene expression by RNA-seq

Increased expression (500):
PARD6B BCAS3 ESR1 VMP1 TPM4 SULF2 GATA3 NCOA3 HIF1A DSPP THSD4 GRHL2 UGDH ERBB4 EMP2 TANC2 MACROD2 SCUBE2 LARGE1 LDLRAD4 GPRC5A NCAM2 TRIM37 STARD13 FZR1
PACS1 NRCAM GSK3B ADIPOR2 RABEP1 RGS6 MYO5C VCL AKAP9 ABL1 TUBD1 KRT19 ERC1 POLR2A SLC25A25 CREBBP MDM2 RMND1 NRG3 ITPRID2 KTN1 RGS17 IFI6 UBR4 EEIG1
PDCD4 ATXN7L1 IGFBP5 MLPH RABGAP1 PAWR CMBL SSH2 CTNNA1 SLC24A3 C14orf132 RACK1 PRKAR2A WWOX JAK2 SENP6 IMMP2L DST RHOBTB3 RAD51C B4GALT1 SRGAP1 CELSR2 ATOSA SHISA9
ZNF83 RUNX1 TYW1 SPTSSB PHF21A UBE2H KANTR MALRD1 HSPB1 POGZ FERMT2 COP1 TOP1 TAC4 CABLES1 UBE3D FLNB ENOX2 TPD52L1 LURAP1L FGF12 KRT18 LTBP1 TSPAN12 BABAM2
COG7 DUSP5 MTA3 ANK3 SGSM2 DNAAF9 LARP1B PPP3CA CALCR ELAPOR1 SREBF2 PSD3 KAZN GPATCH2 PTK2 ASTN2 TRAPPC9 RNF115 PHACTR4 SNX14 LGALS3BP ERRFI1 LNX2 GREB1L RNF168
SMURF2 NDUFAF6 COX6C MIDEAS MYH9 IARS1 NONO ATXN2 ARID4B SNX29 AHCYL2 DNAJB6 IFI27 PSMA3 DDAH1 PCMT1 NR4A1 CHD6 NR4A3 LPP PDE8A RHPN2 LARP1 FIGN ARHGEF28
TIMP3 FOS NT5C3A OTUD7B EIF2AK3 PLEKHA7 IRS1 SINHCAF SNX13 SCAF11 CNOT10 LOC102724023 S100A11 NT5DC3 SLC9A2 PRUNE1 NRDC YIPF4 MAP7 FBXO21 RPS18 MAN2C1 ZMYM2 ANXA2 TMEM65
SGCG SH3BP5 WDR26 B3GALNT2 ZMYM4 MECP2 HNMT ARID2 SH3GLB2 ISG15 STC2 NEDD9 TXNIP DSTN AGR3 TRRAP PCLO TXNRD1 PBX3 KMT2A PAN3 BCAS2 BASP1 ULK2 RAPGEF1
CEPT1 TRIM56 ARF4 TCF25 SIN3A GNA14 TRAFD1 COMMD1 SASH1 MB21D2 ZNF251 SAMD1 NELFCD EEF2K GALNT11 SHTN1 SPIRE1 MAPK8IP3 TMEM131 PTPN14 SLC6A14 PPM1D SNX27 RPS4X UBP1
FHL2 MBTD1 CD2AP CDK13 EML5 ZCCHC7 DCDC2 UTRN PPP1R12B AGPAT3 CERT1 DIP2C RC3H2 GINS1 DHTKD1 KATNA1 RNF114 MAN1A1 VSIG10 EPS8 SLF2 ANKRD50 RHEB STXBP5 ACTR10
NR4A2 NMRAL1 PTPN1 MSL2 CFAP161 TRIP4 RNF216 PSPC1 CBFB ACAD10 EZR DEPTOR SEC22A RILPL1 ZNF804B DIPK2A RPL19 RTF2 TRPC4AP ITCH FBXO34 LRRC1 LGALS3 PRR12 IP6K2
RNFT1 PIP5K1A GSN SPATS2 SPPL2A PKIB EGR1 GLRA3 PRUNE2 AAGAB TSTD1 MORF4L2 TSC22D2 HERC4 LYPLAL1 DDX5 PPP1CB ZFAND3 SGMS1 COMMD10 RIPOR3 NDUFB10 LDLR CENPC GMPS
ENPEP TDRD3 HERC1 MYB DNM2 ZNF718 ANKRD26 CCNC H3C4 BMP5 SAMD12 DHX8 PDCD6 QPCTL RPL18 SKAP2 GRID1 FUT8 ENTREP1 RALGDS ACVR1B ICA1 DHX38 CAV1 LITAF
RASA2 CDC37L1 MTREX ETF1 PHF20 FBXO42 SLC25A43 ZFP36L1 STRBP NBPF15 TBCE STARD10 NPRL3 AXIN1 METTL16 COBL PLD3 BCL10 SLC16A6 TRIM33 ATRX TTC8 RAB10 ERMP1 STK38
STK40 USP43 OGDH CAMSAP2 TEX14 IQSEC2 DUSP16 AHI1 BMS1 TOGARAM1 HS3ST3A1 TTC17 EIF2AK4 KCTD20 ATL2 RALGAPB ORAI2 OTUB1 SLC23A1 JMY ARSG RASEF ARFGEF1 ADAMTS17 NEK11
AEBP2 IGFBP4 SNRPD3 PCDH9 MTMR6 GRB2 NFATC2 SLC12A2 TCFL5 CSAD PLPP3 SEPTIN9 TMCC1 HOOK2 XIAP SEC63 SLC35D1 CDC27 ATP6V1G1 MBOAT1 KARS1 NCAPG2 TFDP2 NXNL2 KIAA0232
PLEKHA5 ZCCHC14 ELF2 SPECC1 ELF3 SMARCC2 SETD2 PNPLA8 SETD1B CCDC83 MED13 GNL3L PRAG1 NADSYN1 ETNK1 STAG2 MKNK1 DNAAF3 CAMTA1 BACE1 USP15 DAPK3 FBXO33 MAP3K21 CLN6
BRWD1 PPP6C ELL SPICE1 C1orf21 EFL1 INTS7 POLK PSMD14 SULT2B1 WEE1 DHX36 LUC7L MAP3K1 C2orf92 FOXP1 CAPZA2 TRPS1 BIRC6 PPIG SPINT2 TNFRSF11B RAP2C DYRK1A RFX7
MYBL1 BUD31 TOR1AIP2 SMG6 PPP2R3A SLC30A5 SLC25A29 METTL22 LMNA OSGIN2 FN1 SMC3 FRMD4B GANAB ACTR2 METRNL NOS1AP TNRC18 TPR TENT4B MKNK2 JUN CCDC6 PER2 DMXL2
STX16 ELP4 NUMA1 NFU1 CENPE CHEK2 PRKRIP1 CFAP44 DNAJC6 TMEM33 INO80D MTX2 MCCC1 HMGCS1 UIMC1 APOD AREL1 PHC3 NBEAL1 HNRNPL RBFOX2 IDE AUTS2 COL12A1 CHST15

Decreased expression (500):
TFF1, GFRA1, GAPDH, IGF1R, CTSD, SLC39A6, MRPL13, PKM, RPS8, PRRC2B, ATAD2, PTPRK, RPLP1, RPS17, RPS2, RPL30, TRPM7, PITPNC1, BMP7, PRR11, MKI67, AGAP1, ZNF217, PABPC1, CALR,
TPT1, TMOD3, BRI3BP, CLTC, YWHAE, ACTG1, RPL28, MTDH, FLNA, SLC7A2, AGR2, RPL15, RPS6, BRIP1, RPL12, NSD1, SND1, CD81, NUCKS1, ATXN1, CANX, VPS72, MAVS, RPL37A, TPI1,
POTEF, PRKCA, PARD3, RPS29, EEF1A2, RTN4, PMEPA1, GOLGA4, RPS11, ELP2, UBE2K, TP53, PSMD6, ANKRD11, FBXW7, LARP4B, GPC6, PRKDC, GOLGA2, RPS7, FAF1, CADM1, SMYD3, PPP2R5E, SCD,
RPL13A, COX8A, RAB11FIP1, FBXL17, RPL32, PDIA6, SVIL, CDC42BPB, CENPB, MED13L, CCNI, HDLBP, MARK3, RPS3, MYO10, EVL, PDS5B, PLEC, SYTL2, RPL7A, HMCN1, RAB6A, WASF2, UBC, KPNB1,
EEF2, CLDN7, GDI2, CCT3, MACROH2A1, RPLP0, SPPL3, BCLAF1, PRRC2C, TOP2A, PTGES3, KAT6B, SFTPA2, CENPF, FANCA, NECAB1, HACD3, EIF4G1, BMPR2, RPS14, GATAD2B, CA12, PRIM2, DSG2, ZBTB7A,
MLXIP, TMSB4X, PPFIA1, BPTF, HACD2, FBXO11, TBC1D5, SRPK2, RPL23A, MYO1E, SIPA1L1, MREG, FREM2, NEMF, ATP6AP1, SEMA3C, DNAJC1, METAP2, TUFM, MLEC, HECW2, RPS19, NSD3, PPIB, RABL6,
ANKRD12, MPP7, CDC42, ZFHX3, CHD8, EIF3A, ADCY9, EPN2, XRCC5, TASOR2, SERPINA3, ARHGEF12, PLCB1, ASAP1, SEL1L, RPL35, NHP2, FAM120A, TBL1X, LRP1B, PTTG1IP, NOTCH3, H2AZ1, HNRNPU, PCYOX1,
YME1L1, RRBP1, P4HB, CERS6, ENSA, HSPD1, CUX1, LAMP2, RPL36A, TMEM164, FRYL, EIF5, TMED10, RNF130, CCNK, EIF4B, TRIO, CLASP1, GPATCH8, BBX, PRC1, MBNL1, TNKS2, DENR, TMPO,
INTS2, TRIM28, ZDHHC20, BICDL1, OXR1, NRP1, RPS25, ADGRL1, RPS5, ZNFX1, HELZ, SCRN1, NF1, ELOF1, MASTL, KIF13A, ACBD6, PFDN4, EXT1, RAD23A, EXOC4, SF3B2, AGO3, MAN2A1, NCOA2,
GSE1, HSPA5, PSMD2, DPY19L4, FNDC3B, ACTN4, MBD5, PRLR, CREB1, MAST2, ERBB3, SAMD4A, KIDINS220, TCF20, AP2B1, TMEM178B, WDR73, HMGB1, DDX42, ASCC1, APP, NOVA1, LRRFIP1, DLGAP5, RAB31,
FOXA1, CST3, FNDC3A, PATJ, COPE, SAPCD2, ANKS1B, UBR2, UBE2D2, JARID2, MEIS2, TCF7L2, ANKIB1, DYNC1H1, SMIM44, HDAC8, TET2, MUC5B, CCT6A, PDXK, MRPS25, COL4A5, BRK1, FOXK2, PTPRG,
EIF1, RPS12, RPN1, MYO5A, MYOF, CMIP, MAML3, HDGF, PLXNA4, PLXDC2, PPM1G, GTF3C4, NBEA, RALGAPA1, BAZ1B, ABCB9, CLSTN2, LDLRAD3, SPTLC2, TGFB2, DAND5, MAN1A2, ZNF33A, LLGL2, CERCAM,
ARTN, FTH1, UNK, IST1, UBA52, AP2S1, EIF3E, KLHL5, PEAK1, CBX3, LRP10, PFKP, CSE1L, CHD4, EIF4G3, NSMCE2, CCN5, HLTF, CD276, NR6A1, SPIDR, LRP8, KMT5B, RPS27A, LRPPRC,
RPL38, ALG8, PPP2R5A, MED12L, PRKCSH, PREX1, FAU, TUBA1B, OSBPL1A, SORCS1, MCM4, MPDU1, DHDDS, SLC35F5, WDR33, PAPSS2, ESYT1, ATP5F1B, FRMD5, SSBP2, RSF1, SLC25A5, ZNF207, RAB1B, HSPA8,
FAM168A, SLC3A2, CPNE3, PXDN, CSTF3, TRAM1, RDX, RPL18A, NEO1, PCSK6, VPS53, MGA, CYB561, TOPBP1, HIPK2, SSR3, TMEM43, GINS2, LRIF1, ATP8B1, DNAJC22, TBL1XR1, MAP3K20, VIRMA, KIF2A,
TRIM44, KIAA1958, RPL8, TRA2B, TUBB, TACSTD2, ATP2B4, RNGTT, MAPK8, RPS16, MRFAP1, GNAQ, ARL15, TBC1D16, CCT2, RPL29, GAPVD1, ABCC3, ERCC6, NPNT, TUG1, DOCK9, RPL4, CEP78, ATXN7L3B,
KYNU, ITM2B, MRTFA, WWP2, NPDC1, MTMR3, MTCL2, SEC16A, AFF4, ST3GAL1, AP2A1, DHFR, EZH2, LIMS1, EPS15L1, SCARB2, CDC42SE2, DNAJC5, SNX17, CAMK1D, MANBA, GTF3C2, COX6A1, POLR1D, EPHA4,
ITGA2, SPTAN1, REEP5, PLOD3, SH3RF1, FARSB, KPNA1, GSTCD, ENOSF1, PTRH2, TRIM27, RPL23, INSR, CARM1, KAT6A, THOC7, ISG20L2, TOP2B, SLC38A1, GLI3, EYA3, UPF3B, UBA2, SLC12A9, SLCO3A1,
CENPK, ZNF75D, MARVELD2, SLC33A1, CATSPERB, PHYKPL, DNAJB1, NDUFS1, GTF3C1, TOMM20, ACLY, RPLP2, INVS, GEMIN5, GRN, XPO4, MTSS1, ASCC3, TPD52L2, LDOC1, PPP1R12A, CEP55, TNPO2, KDM3B, FLOT1,
TLN2, RPS24, CHURC1, MACROD1, PEDS1, GOLPH3, MIA3, DGKH, KPNA2, NHSL1, SPAG9, XPOT, TTC28, NOL4L, BRD2, PPP2R2C, NINL, SPTBN1, PACSIN2, SLC38A10, SLK, ITPK1, VAPB, KANSL1, U2SURP

Gene set: MCF7_SGI-1776 free base_10nM_24h
SGI-1776 free base 10nM perturbation in MCF7 cell line at 24h timepoint (Sci-Plex)
